Organism: Homo sapiens
Source: Harmonizome dataset Tahoe Therapeutics Tahoe 100M Perturbation Atlas
Set type: drug perturbation
Association: gene-drug perturbation associations by differential expression of gene following drug perturbation
Measurement: gene expression by RNA-seq

Increased expression (100):
HSP90AB1, HSP90B1, EEF1A1, AKAP12, TPM3, ENO1, HNRNPA2B1, HSP90AA1, RPS3, HSPA5, DNAJC5, DST, ACTG1, PRKDC, UBC, HSPA8, RPL3, HERC4, MYH9, DNAJA1, GOLGB1, ZSWIM6, NPM1, RPL4, HIVEP2,
VCL, UBR4, DDX5, EEF2, CALR, INTS6, PPP6R3, BRD2, CTTN, HNRNPU, YWHAE, SEMA3C, RPS4X, SFTPA2, EIF4G3, PPP1R15A, DSPP, APLP2, LDHA, EEF1G, AHNAK, RPL37, RPS8, SYT1, ATF6,
ATP1B3, DYNC1H1, NAP1L1, PTPN11, CANX, KTN1, ERC1, MYL6, EIF4G2, WNT2B, MACF1, RPS12, GMDS, HSPD1, ALCAM, AEBP2, CSDE1, SND1, SET, CALD1, PCLO, PDIA4, LRPPRC, SYNE2, RPS27A,
EXT1, POTEF, TEAD1, H1-0, FKBP4, SPAG9, PDLIM5, PDIA6, SNRNP200, GDI2, TPI1, MCL1, WWOX, B2M, RPS18, CCT3, SFPQ, CALU, ROBO1, VCP, RRM2, DOCK5, RPS17, CLTC, RPL23

Decreased expression (100):
- PABPC1 (poly(A) binding protein cytoplasmic 1)
- BBX (BBX high mobility group box domain containing)
- WSB1 (WD repeat and SOCS box containing 1)
- CAPZA1 (capping actin protein of muscle Z-line subunit alpha 1)
- PFN1 (profilin 1)
- PHIP (PHIP subunit of CUL4-Ring ligase complex)
- RSF1 (remodeling and spacing factor 1)
- RICTOR (RPTOR independent companion of MTOR complex 2)
- KDM2A (lysine demethylase 2A)
- IMMP2L (inner mitochondrial membrane peptidase subunit 2)
- CCNL1 (cyclin L1)
- ARID2 (AT-rich interaction domain 2)
- ZMYND8 (zinc finger MYND-type containing 8)
- PTPN12 (protein tyrosine phosphatase non-receptor type 12)
- SLC2A3 (solute carrier family 2 member 3)
- ERO1A (endoplasmic reticulum oxidoreductase 1 alpha)
- POLR2A (RNA polymerase II subunit A)
- PHF21A (PHD finger protein 21A)
- TMEM165 (transmembrane protein 165)
- SENP6 (SUMO specific peptidase 6)
- PHLDA1 (pleckstrin homology like domain family A member 1)
- KPNB1 (karyopherin subunit beta 1)
- ZMYM2 (zinc finger MYM-type containing 2)
- VDAC1 (voltage dependent anion channel 1)
- KMT2E (lysine methyltransferase 2E (inactive))
- RTN4 (reticulon 4)
- KMT5B (lysine methyltransferase 5B)
- RPL35A (ribosomal protein L35a)
- XPO1 (exportin 1)
- IGF2 (insulin like growth factor 2)
- ZNF292 (zinc finger protein 292)
- BIRC6 (baculoviral IAP repeat containing 6)
- PCBP2 (poly(rC) binding protein 2)
- RBM25 (RNA binding motif protein 25)
- PHF20 (PHD finger protein 20)
- PRKRIP1 (PRKR interacting protein 1)
- FMNL2 (formin like 2)
- BRWD1 (bromodomain and WD repeat domain containing 1)
- RBPJ (recombination signal binding protein for immunoglobulin kappa J region)
- USP34 (ubiquitin specific peptidase 34)
- GAPDH (glyceraldehyde-3-phosphate dehydrogenase)
- RAD51B (RAD51 paralog B)
- MON2 (MON2 regulator of endosome-to-Golgi trafficking)
- SLC25A37 (solute carrier family 25 member 37)
- NUCKS1 (nuclear casein kinase and cyclin dependent kinase substrate 1)
- HMGA1 (high mobility group AT-hook 1)
- ZNF148 (zinc finger protein 148)
- NIPBL (NIPBL cohesin loading factor)
- NPEPPS (aminopeptidase puromycin sensitive)
- PTK2 (protein tyrosine kinase 2)
- SETD5 (SET domain containing 5)
- ZNF207 (zinc finger protein 207)
- KPNA4 (karyopherin subunit alpha 4)
- PPIG (peptidylprolyl isomerase G)
- RUSC2 (RUN and SH3 domain containing 2)
- UBE2D3 (ubiquitin conjugating enzyme E2 D3)
- PITPNC1 (phosphatidylinositol transfer protein cytoplasmic 1)
- TFG (trafficking from ER to golgi regulator)
- THSD4 (thrombospondin type 1 domain containing 4)
- TRPC4AP (transient receptor potential cation channel subfamily C member 4 associated protein)
- SINHCAF (SIN3-HDAC complex associated factor)
- SCAF11 (SR-related CTD associated factor 11)
- BRWD3 (bromodomain and WD repeat domain containing 3)
- IGF2BP3 (insulin like growth factor 2 mRNA binding protein 3)
- PCNX1 (pecanex 1)
- ANKRD28 (ankyrin repeat domain 28)
- TXNRD1 (thioredoxin reductase 1)
- ATXN2 (ataxin 2)
- TNPO3 (transportin 3)
- FBXO11 (F-box protein 11)
- AVL9 (AVL9 cell migration associated)
- RBM39 (RNA binding motif protein 39)
- PNISR (PNN interacting serine and arginine rich protein)
- GNAS (GNAS complex locus)
- TMSB10 (thymosin beta 10)
- OGA (O-GlcNAcase)
- AFF3 (ALF transcription elongation factor 3)
- SBF2 (SET binding factor 2)
- IKBIP (IKBKB interacting protein)
- ZFP36L1 (ZFP36 like 1 zinc finger CCCH-type)
- TBK1 (TANK binding kinase 1)
- OSMR (oncostatin M receptor)
- ARID4B (AT-rich interaction domain 4B)
- NF1 (neurofibromin 1)
- NEMF (nuclear export mediator factor)
- UBA6 (ubiquitin like modifier activating enzyme 6)
- FUT8 (fucosyltransferase 8)
- TANC2 (tetratricopeptide repeat, ankyrin repeat and coiled-coil containing 2)
- NKTR (natural killer cell triggering receptor)
- MKLN1 (muskelin 1)
- CDK19 (cyclin dependent kinase 19)
- ZCCHC7 (zinc finger CCHC-type containing 7)
- SNX9 (sorting nexin 9)
- AP3B1 (adaptor related protein complex 3 subunit beta 1)
- TLK1 (tousled like kinase 1)
- MARCHF6 (membrane associated ring-CH-type finger 6)
- SREK1 (splicing regulatory glutamic acid and lysine rich protein 1)
- UBE2K (ubiquitin conjugating enzyme E2 K)
- LUC7L3 (LUC7 like 3 pre-mRNA splicing factor)
- SUPT3H (SPT3 homolog, SAGA and STAGA complex component)

Gene list: Brivudine_NCI-H23
Brivudine perturbation in NCI-H23 cell line (Tahoe Therapeutics)
